Set: estropipate-2506
Species: Homo sapiens
Database: Harmonizome dataset CMAP Signatures of Differentially Expressed Genes for Small Molecules
Set type: small molecule perturbation
Association: gene-small molecule associations by differential expression of gene following small molecule perturbation
Measurement: gene expression by microarray

Increased expression (98):
MEG3, RIC3, PCOTH, NUDT11, HPCAL4, NPHS2, TEAD3, HDAC11, GRIN2C, DRD1, PPP1R3A, TIAM1, ZPR1P1, DSTYK, PHKG1, DNAH7, PCDH11X, BTC, GULP1, SIX2, APBB2, CCR4, KCNJ8, TJP3, CD6,
TTC12, PAFAH2, PRF1, SNED1, SIGLEC8, DAPK2, SPINK5, PADI1, KRT24, SETD1A, UCP3, ITIH1, NR2E3, LGR5, GABARAPL3, DMTN, LINC00216, CD28, ZER1, SCN1B, SPINK1, PRKAR1B, MBL1P, ITGB5, PML,
NMRK2, NRCAM, NF2, KCNIP2, TGFB1, B3GALNT1, TMEM51, DNAH2, GABRR2, SLCO2A1, FGB, CNKSR2, COQ7, GLP1R, FCER1A, TCF7L2, FGG, ABCA12, JAG1, HS6ST1, ZNF235, HTR3A, NTRK1, CFAP45, ST8SIA3,
IQCK, RHOD, LINC00652, TK2, ESR1, CHRNA9, CSHL1, MCAM, TFAP2B, LILRB2, TRIM31, SLCO3A1, GNAO1, TMT1A, RAB40A, CD24, ADGRE1, FLJ11292, ZNF280B, SLCO1B1, FGF5, MAG, SCN2B

Decreased expression (100):
ADAP2, ARAP3, ARFGAP1, ASAP1-IT1, AXIN1, B3GNT1, BAG4, BBS1, BBS10, BMAL2, C10orf88, C11orf71, C1GALT1C1, C1orf54, CCDC47, CDT1, CEP85, CHMP6, CLPB, CSF1R, CTDP1, DDN, DDX60, DENND4C, DNAJB4,
DPY19L4, ECSIT, ERF, ERMAP, ETV4, EXOC2, F8, FICD, FPGS, GATC, GNG11, HAL, HPSE, HSPA1L, HYAL3, IFT57, ITPKB, KIAA0753, KIFC1, KMT5A, KPNA4, LIN7A, LMNB1, MAN2C1, MAP3K2,
MATK, MFSD11, MINDY3, MLYCD, MTERF4, MXD3, NDST2, NMD3, NUBPL, OPA3, PEX13, PLA2G15, PLEKHJ1, PLS1, PPIP5K1, PRKAR2B, PROSER1, RFX7, RIGI, RINT1, RPP25, RRAS, S1PR4, SAR1B, SENP2,
SERINC5, SERPINB6, SLC15A3, SLC9A8, SPATA7, THBS4, TMEM115, TMEM183A, TMEM254, TRAC, TRAIP, TRIM26, TSPAN32, UBE2NL, UGGT1, ULK1, WDR37, WDR44, WDR5B, XRCC3, ZBTB10, ZMAT5, ZNF273, ZNF32, ZNF37BP
